CPC006 HT29 24H-BRD-K15563106-177.6
Homo sapiens, Enrichr library LINCS L1000 Chem Pert

Set type: genes differentially expressed after treatment with a drug or compound
Resource: https://clue.io/

Up-regulated or higher (78):
- DICER1 (dicer 1, ribonuclease III)
- ASS1 (argininosuccinate synthase 1)
- INPP5D (inositol polyphosphate-5-phosphatase D)
- MVB12B (multivesicular body subunit 12B)
- VAV3 (vav guanine nucleotide exchange factor 3)
- ANKRD12 (ankyrin repeat domain 12)
- SNCA (synuclein alpha)
- COTL1 (coactosin like F-actin binding protein 1)
- PLS1 (plastin 1)
- BNC2 (basonuclin zinc finger protein 2)
- EPN2 (epsin 2)
- DTL (denticleless E3 ubiquitin protein ligase adapter)
- EPOR (erythropoietin receptor)
- GPC1 (glypican 1)
- GUCY1B1 (guanylate cyclase 1 soluble subunit beta 1)
- CEP97 (centrosomal protein 97)
- C11ORF48
- OR10J1 (olfactory receptor family 10 subfamily J member 1)
- CLN3 (CLN3 lysosomal/endosomal transmembrane protein, battenin)
- GRID2 (glutamate ionotropic receptor delta type subunit 2)
- ARHGEF15 (Rho guanine nucleotide exchange factor 15)
- ITGA2 (integrin subunit alpha 2)
- ADCK2 (aarF domain containing kinase 2)
- FOXRED2 (FAD dependent oxidoreductase domain containing 2)
- PTK2B (protein tyrosine kinase 2 beta)
- ATAD2 (ATPase family AAA domain containing 2)
- ERGIC3 (ERGIC and golgi 3)
- SLC27A3 (solute carrier family 27 member 3)
- STX1A (syntaxin 1A)
- COL8A2 (collagen type VIII alpha 2 chain)
- CDHR1 (cadherin related family member 1)
- DDX31 (DEAD-box helicase 31)
- JUN (Jun proto-oncogene, AP-1 transcription factor subunit)
- ICAM3 (intercellular adhesion molecule 3)
- ACTG1 (actin gamma 1)
- FAM149B1 (family with sequence similarity 149 member B1)
- DAZAP2 (DAZ associated protein 2)
- APOE (apolipoprotein E)
- RRP8 (ribosomal RNA processing 8)
- SMC1A (structural maintenance of chromosomes 1A)
- FLT1 (fms related receptor tyrosine kinase 1)
- ADH5 (alcohol dehydrogenase 5 (class III), chi polypeptide)
- CD81 (CD81 molecule)
- ERLIN1 (ER lipid raft associated 1)
- PMM2 (phosphomannomutase 2)
- PCDH7 (protocadherin 7)
- EP300 (EP300 lysine acetyltransferase)
- DRD2 (dopamine receptor D2)
- ERG (ETS transcription factor ERG)
- C2CD5 (C2 calcium dependent domain containing 5)
- PCLAF (PCNA clamp associated factor)
- DCAF10 (DDB1 and CUL4 associated factor 10)
- ASRGL1 (asparaginase and isoaspartyl peptidase 1)
- EMX1 (empty spiracles homeobox 1)
- TCF21 (transcription factor 21)
- CPA4 (carboxypeptidase A4)
- POLD4 (DNA polymerase delta 4, accessory subunit)
- ADCY2 (adenylate cyclase 2)
- ALDH3A1 (aldehyde dehydrogenase 3 family member A1)
- DMWD (DM1 locus, WD repeat containing)
- CBLL1 (Cbl proto-oncogene like 1)
- MAIP1 (matrix AAA peptidase interacting protein 1)
- CCDC144A (coiled-coil domain containing 144A)
- B3GALT1 (beta-1,3-galactosyltransferase 1)
- APBA1 (amyloid beta precursor protein binding family A member 1)
- ANP32A (acidic nuclear phosphoprotein 32 family member A)
- ELAVL1 (ELAV like RNA binding protein 1)
- AASS (aminoadipate-semialdehyde synthase)
- CCDC22 (CCC complex scaffolding subunit CCDC22)
- DNAH9 (dynein axonemal heavy chain 9)
- CASKIN2 (CASK interacting protein 2)
- CCL25 (C-C motif chemokine ligand 25)
- BTF3P11 (basic transcription factor 3 pseudogene 11)
- CDH3 (cadherin 3)
- CEBPD (CCAAT enhancer binding protein delta)
- PSORS1C2 (psoriasis susceptibility 1 candidate 2)
- DYNC2LI1 (dynein cytoplasmic 2 light intermediate chain 1)
- IL17RC (interleukin 17 receptor C)

Down-regulated or lower (43):
ATP8B4, NRIP3, RECK, ZNF821, AP3S2, ADRA1A, PRUNE1, NRAS, OXCT1, CALU, DDB2, CDC42, ADK, ACTR5, KIAA0509, FXYD7, RPN1, DEFB1, KRT31, CHD8, PLCB3, FBLN2, STAT5B, ADAMTS7, APOC1,
PGRMC1, SNTB2, SEC61A2, LHCGR, AURKA, CCND3, CIAPIN1, IFNA2, HROB, ACAD8, NUP133, NOS3, CTTN, PLEKHH3, DCAF8, DIMT1, ARID1A, GTF2E2
